Silencing Xrn1 Dox-Inducible Shrna GSE114605 1
Homo sapiens, Enrichr library RNAseq Automatic GEO Signatures Human

Study: GSE114605
Set type: genes differentially expressed between conditions of a GEO RNA-seq study

Up-regulated or higher (250):
RNASEH2B, EPHA3, MAP4K1, UHMK1, ABRAXAS1, CDC25C, LRRC8B, KLB, CDKN3, ANP32E, NDUFA5, ANP32B, PNN, PNPLA8, HPF1, DDX46, TARDBP, SMARCE1, HYPK, SMC2, SPCS2, PPT2-EGFL8, RPL7AP65, ARG2, C5orf34,
PLOD2, PGRMC2, USP33, LRRC40, SLC25A40, GTF2A1, SMIM11B, RHOBTB3, FAM111A, CDHR2, HSPE1-MOB4, RP5-850E9.3, TMX1, SPTSSB, CYP46A1, PLEKHA8, EIF3A, SGPP1, PET100, MTRNR2L8, PRKD3, RBPJ, LUC7L3, EPCAM, PLK4,
HMMR, ERGIC2, RAD21, HMGB2, GLIPR1, DNA2, CTD-2369P2.12, RDX, LOC102724594, WDR76, EIF5B, MIA2, FADS1, STARD3NL, HAUS1, FERMT2, ZGRF1, MAL2, OARD1, ZNF507, HNRNPA1L3, RPL17-C18orf32, CLSPN, HDAC2, CDK5RAP2,
CTDSPL2, YIPF4, RP11-134F2.8, FABP5P7, ARL3, RPS29, DDTL, MRPL47, RP5-1021I20.4, RIMBP3C, ACADM, ANKS4B, RBM25, HPGD, EIF4A2, CPAMD8, HTATSF1, ACADSB, H1-6, PARP2, CH17-39B16.1, KIF15, DBI, LRRC58, ARHGAP19-SLIT1,
PPAT, FAM107B, TSPAN7, TMEM126B, TMEFF1, IDI1, EPB41L4A, ITGB1, RP11-749H20.3, DPY30, PRKACB, ST13, ESCO2, WASHC4, HLA-DQA1, DNAJB14, ERCC6L, INSIG1, GPSM2, RP11-15J10.8, ZNG1C, BRCC3, MICOS10-NBL1, RP11-974F13.5, H2BC3,
FMR1, SYPL1, RPS6KA3, LYRM7, BUB1B, ITGB3BP, NSA2, TTF2, CTD-3074O7.11, FCRL5, AC007192.4, CLDND1, UMAD1, MTRNR2L6, RP11-449H3.3, CCDC82, CIITA, SRSF10, FAM111B, C1GALT1C1, HNRNPR, SMIM30, ATXN3, LSM5, RAP1A,
CDK16, FSBP, DIAPH3, AC026348.1, CCND1, SMAD6, NRXN3, DUTP2, GTPBP10, SPC25, OSTF1, DCHS2, SLC39A10, CENPC, OSBPL3, HNRNPA2B1, HSP90AA1, RP11-724O16.1, SC5D, PANK3, GCSHP5, NPIPB4, ZDHHC20, RTKN2, PCNP,
AC090094.1, MFSD6, HNRNPA3, PTMAP5, HIRIP3, SMN2, SEPTIN7, ANP32A, FUBP1, PEG10, CHORDC1, PABPN1, S100A14, PDGFA, CIP2A, CBX1, CENPQ, NCAPG2, QNG1, PDCD10, TIMM21, XRN1, ZNF354B, ETS1, HMGB1P5,
CWC27, SCRN3, HNRNPH3, HMGB1, SNX2, DSN1, SGO2, DNAAF11, SORT1, EPB41L2, TIGD1, STARD4, FAM3C2P, ANKRD36C, UBXN8, TMEM167B, CHMP5, HPS3, ATAD2, LYPLA1, TRIM59, HYCC1, TTI2, TRUB1, MOB1B,
RP11-435I10.4, KCNV1, ZNF620, ZNF286A, STMN1, ELOVL5, NASP, NAIP, COPS2, TPRKB, RAB8B, KDELR2, TTK, CETN3, POLR1F, RABGGTB, ZNF471, CEP97, HMGB3, CD47, PDE4B, PSAT1, KIF2A, CATIP, KIAA1328

Down-regulated or lower (250):
IFRD2, SERPINH1, CKB, AC138969.4, ITGB4, MVP, NCLN, CAMSAP3, DPP7, YIPF2, PHRF1, MRPL41, PLXNA1, SLC75A1, ABHD17A, SACK1H, H3C14, CCDC22, YDJC, MICOS13, RP11-958N24.1, FBXW5, JUN, MRPL4, CELSR1,
TSSC4, TTLL12, MAP3K6, H2AC25, HSPG2, UPF1, EGFL7, SF3A2, CHLSN, BOLA2, ABCA7, EFHD2, MAP1S, PCDHGC3, GNA11, LRPAP1, AMDHD2, COQ8B, NDUFS7, CPTP, POLD1, MIF, H2AX, TOR4A, PLEC,
REXO1, RP11-958N24.2, DDX49, HELZ2, H3C15, SCO2, NBL1, BAD, OGFOD3, TNFRSF18, HGS, PPP1R37, PHLDA2, TMEM259, GPC1, GDF15, SPRY4, FSCN1, H2AC4, SLC25A6, FRAS1, HSPA1B, NDUFA11, LIF, H2AC19,
SEMA6B, E4F1, MELTF, TNFRSF6B, UBXN6, CHTF18, BRF1, PLK2, TONSL, PCNX3, H3C13, FLNC, KMT2B, DOT1L, CCDC85B, MROH6, TBL3, PIEZO1, CLUH, LSR, PKD1, XXBAC-BCX105D18.9, UQCC3, AGRN, C1QTNF3-AMACR,
COL9A3, CEP170B, CTSD, PPP1R16A, PITX1, ESRRA, MBD3, ITPRIP, TICAM1, MZT2B, MT1E, KRT8, JUNB, RAVER1, C19orf25, LAMA5, DVL1, MED16, RHOB, JAG2, TMEM161A, KIF26A, RABAC1, DUSP4, RNF126,
SIPA1, EHD1, PTGES2, TOLLIP, ARHGAP23, NBPF14, EFNB1, IER2, ATAD3A, TRAPPC5, ZYX, BTBD2, RPUSD1, BOLA2B, CTBP1, VWA1, INTS1, COL6A1, RP11-321N4.5, ALDH16A1, SIVA1, NCDN, FASN, RIN1, AHDC1,
BCAR1, MIB2, FLNA, COL18A1, TSPO, NUBP2, RAB43, NECAB3, PITPNM1, NTSR1, PLEKHG5, LGALS3BP, SLC38A10, CHKB-CPT1B, SLC35A2, STX1A, EPHA2, RP11-1212A22.1, INPP5E, BOK, C19orf33, BBLN, RPS6KA4, MISP, BOP1,
SLC52A2, SH3GL1, SGTA, ARHGAP4, CSPG4, NSMF, MFAP2, FLNB, WDR81, EPPK1, HSF1, PRR12, C1orf159, SBF1, PALD1, CCDC124, INF2, ZFP36L1, ADRM1, MYH14, CDT1, NPW, NME3, EVPL, SAPCD2,
LMF2, EGLN2, MAST3, NBPF19, THOP1, CYBA, ITGA3, IMPDH1, TRPM2, EGR1, PDF, ANKRD30BL, PLXNB2, TMEM132A, RHBDF2, DBN1, CEBPD, IPO4, AHNAK2, RBM38, SPATA2L, CHPF, SMG9, NACC2, SLC25A22,
KCNH3, MZT2A, SLC25A10, DYNC2I2, TELO2, ZNHIT2, LMNA, CILP2, ZFP36, NAPRT, LRFN4, COL6A2, GPX1, NELFA, SCRIB, FAAP100, TEDC1, DUSP5, PIGQ, ZBTB45P2, MAP3K14, ATP5F1D, NICOL1, IER5L, METRN
